GSE149468 Fasting-2Hrs Mm SubcutWAT
Homo sapiens, Enrichr library Diabetes Perturbations GEO 2022

Study: GSE149468
Set type: genes differentially expressed in disease samples or models against controls
Resource: https://appyters.maayanlab.cloud/#/Gene_Expression_T2D_Signatures

Up-regulated or higher (201):
AACS, ABCD2, ABHD3, ACACA, ACCSL, ACOT4, ACSL1, ACSM3, ACSM5, ACVR1C, ADCY10, ADHFE1, ADIG, ADIPOQ, ADORA1, ADRA1A, ADRB1, ADTRP, AGPAT2, ALB, ALDH1L1, ALDH3B2, ANGPT1, ANGPTL8, ANKEF1,
AOC3, APOA4, APOC1, ASCL1, ASNS, ASPA, ASPG, ASPNAT, B3GALT2, BCHE, BCL2L10, CALCA, CAV2, CD36, CDO1, CDSN, CFD, CHGB, CHN1, CHPT1, CIDEA, CIDEC, CIMAP1C, CLDN22, CLSTN3,
CMBL, COX7A1, CPN2, CRTAC1, CSPG4, CTH, CYP2E1, DBI, DCT, DGAT2, DIO2, DMRT2, DMTN, DNER, ECHDC1, ECHDC3, ELOVL3, ELOVL6, EPHX2, ERBB4, FABP2, FABP3, FABP4, FAM110C, FASN,
FAXC, FGFRL1, FMO4, FZD3, G0S2, GDF5, GHR, GLB1L2, GNAI1, GNG13, GPD1, GPX8, GSTA4, GSTO2, GSTZ1, GYS2, HCAR1, HDHD3, HEBP2, HEPHL1, HNMT, HP, HPCAL4, IGFALS, IGSF21,
INSIG1, ITPKA, KCNK2, KCNK3, KLB, KLHDC7A, KRT79, LCTL, LEP, LGALS12, LRRC15, LYPLAL1, MAL2, MC2R, ME1, METTL24, MGLL, MGST1, MMD2, MOGAT1, MOGAT2, MPZL2, MRAP, NAP1L5, NCAN,
NEGR1, NNMT, NRG4, NT5C1B, NTSR2, ORM1, OTOP1, OXTR, PANK1, PAQR9, PCDHA4, PCSK6, PHLDA3, PHOSPHO1, PLIN1, PLIN5, PMEPA1, PNPLA3, PON1, PPARA, PPARG, PPP1R3B, PRKAR2B, PROCA1, PRTN3,
PTCH2, PTGER3, PTPRD, RASD1, RBP4, RETN, RGS7, RGS7BP, RHBG, RIMS4, S100B, SACK1A, SCNN1B, SDSL, SLC22A3, SLC24A3, SLC25A1, SLC25A34, SLC25A48, SLC27A2, SLC2A5, SLC36A2, SLC44A3, SLC4A4, SLC6A13,
SLC7A10, SNCG, SORBS1, SPATA17, SUGCT, SYCP3, SYT12, SYT14, THRSP, TINAG, TMEM179, TMEM45B, TMEM53, TMEM79, TPH2, TRHDE, TRPV1, TSHR, TSPAN12, TSPAN18, TST, TTPA, UCP1, UCP3, VAT1L,
WDR93
